Gene list: LJP006 MCF7 3H-geldanamycin-10
Species: Homo sapiens
Database: Enrichr library LINCS L1000 Chem Pert
Set type: genes differentially expressed after treatment with a drug or compound
Resource: https://clue.io/

Up-regulated or higher (43):
- HSPA13 (heat shock protein family A (Hsp70) member 13)
- VEGFA (vascular endothelial growth factor A)
- IFRD1 (interferon related developmental regulator 1)
- HSPA1A (heat shock protein family A (Hsp70) member 1A)
- S100P (S100 calcium binding protein P)
- GADD45B (growth arrest and DNA damage inducible beta)
- F3 (coagulation factor III, tissue factor)
- JMJD6 (jumonji domain containing 6, arginine demethylase and lysine hydroxylase)
- HERPUD1 (homocysteine inducible ER protein with ubiquitin like domain 1)
- HSPH1 (heat shock protein family H (Hsp110) member 1)
- DNAJB1 (DnaJ heat shock protein family (Hsp40) member B1)
- ATF3 (activating transcription factor 3)
- PPP1R15A (protein phosphatase 1 regulatory subunit 15A)
- PDGFD (platelet derived growth factor D)
- PTPRK (protein tyrosine phosphatase receptor type K)
- FN1 (fibronectin 1)
- HSPA6 (heat shock protein family A (Hsp70) member 6)
- JUN (Jun proto-oncogene, AP-1 transcription factor subunit)
- GLRX (glutaredoxin)
- RGS1 (regulator of G protein signaling 1)
- BHLHE40 (basic helix-loop-helix family member e40)
- SLC16A4 (solute carrier family 16 member 4)
- MAFF (MAF bZIP transcription factor F)
- SCG5 (secretogranin V)
- PLAT (plasminogen activator, tissue type)
- CDC42BPA (CDC42 binding protein kinase alpha)
- NGRN (neugrin, neurite outgrowth associated)
- MATN2 (matrilin 2)
- NFIL3 (nuclear factor, interleukin 3 regulated)
- PEG3 (paternally expressed 3)
- ICAM2 (intercellular adhesion molecule 2)
- DDIT3 (DNA damage inducible transcript 3)
- SLC2A3 (solute carrier family 2 member 3)
- SFRP1 (secreted frizzled related protein 1)
- DNAJB9 (DnaJ heat shock protein family (Hsp40) member B9)
- HSPA2 (heat shock protein family A (Hsp70) member 2)
- TSC22D3 (TSC22 domain family member 3)
- GADD45A (growth arrest and DNA damage inducible alpha)
- EPAS1 (endothelial PAS domain protein 1)
- DDIT4 (DNA damage inducible transcript 4)
- IER5 (immediate early response 5)
- SIK1 (salt inducible kinase 1)
- TBX3 (T-box transcription factor 3)

Down-regulated or lower (25):
ALDH2, ASCL1, BGN, BST2, CA2, DEFB1, GJA1, GSTA1, HBB, HLA-C, LTF, PLAAT3, PRDX2, PSMB8, S100A8, SERPINA1, SERPINB9, SESN1, SLC1A1, SLC6A8, SUV39H1, THAP11, TPD52L1, TPSAB1, VCAN
